Silenced gene: GOLM1
Species: Homo sapiens
Database: CM4AI KOLF21J CRISPRi Gene Perturbation Atlas, Harmonizome

Up-regulated genes (228):
AAAS ACOT1 ACP4 ADAMTS20 ADAMTSL5 ADGRE3 AJM1 ALDH1L2 AMDHD2 AMER3 AMIGO1 ANKRD40CL ANXA1 AQP1 ARSA ARX AVIL AZIN2 BCO2 BLNK BMP8A BRINP2 BTF3 C10orf95 C13orf46
C15orf62 CABP4 CALR3 CAPN9 CCDC13 CCL25 CCR8 CD209 CD27 CD47 CDC42BPG CDH22 CDKN1A CDNF CELF4 CFAP61 CGGBP1 CHRNA10 CIMAP1C CIMAP2 CISH CLC CLDN34 CLXN CNTN5
COL11A2 COL15A1 COL8A1 CPSF4L CRIP1 CRYBB2 CSTA CTDSP2 CTF1 CTSO CYP2C8 CYP3A5 DAND5 DAP3 DENND4C DNAAF1 DNAH1 DNAH12 DOK2 DYNLRB2 EBI3 EIF4E ELL3 ELMOD1 ELOA2
EPS8L3 ERAS ERRFI1 ESPNL FAHD2B FAM25G FAM81B FANCB FBXO25 FLI1 FMR1NB FRK FRMPD1 FZD1 GLIPR1L2 GPER1 GPRC6A GSTT2 GYG1 GZMM H2BC1 HGD HRH4 ICMT IFFO1
IFT38 IL17B IL31RA IL32 INHBC JAK3 KANSL3 KASH5 KCNE1 KCNK2 KL KLC4 KLF17 KYNU LBHD1 LMX1B LOC124902694 LRFN3 LRRC53 LVRN MAB21L3 MAGEA2B MAL MC5R MCEE
MEIKIN MMAA MST1 MYLK4 NAXD NGRN NR2E3 NSMCE2 OLIG1 OPRL1 OR13A1 OR2J2 OR52P1 OR56B2 OTOG PANX2 PCDHA2 PCDHB14 PCDHB6 PCDHGA11 PCDHGA12 PDCD1LG2 PGA3 PIAS1 PNMA6F
POPDC1 POPDC3 PPP4C PRDM16 PRIM1 PRKDC PRM1 PROM2 PTGDR PTGDS PTGS2 PTH1R PTPRE PTX3 RAET1E RD3 RHEX RIN1 RSPO2 SAMD5 SASH3 SBSN SELPLG SERPINA12 SERTAD4
SFTA2 SHE SIAE SIRPG SLC22A9 SLC26A9 SLC35G5 SLC6A4 SLX1A SMPD3 SNAI1 SOWAHA SPAM1 SPDYE2B SPMIP3 SSX1 SUN3 SYCP2 TAGAP TAS2R3 TBC1D9 TCP1 TDRD10 TEX46 THBD
THOC2 THPO TM4SF1 TM6SF1 TMEM11 TMEM179 TMOD4 TMPRSS4 TNIP3 TREH TRPV6 TTC22 TXNDC8 UBAC2 UGT2B17 UGT2B4 UNC80 VOPP1 VWA3A WHRN WRN YIPF3 ZC2HC1B ZC3H14 ZNF624
ZNF630 ZNF784 ZNF804B
